# BRD-K84846130

Organism: Homo sapiens
Source: Harmonizome dataset LINCS L1000 CMAP Chemical Perturbation Consensus Signatures
Set type: small molecule perturbation
Association: gene-small molecule associations by differential expression of gene following small molecule perturbation
Measurement: gene expression by L1000 assay

Increased expression (240):
GSTK1, CNOT4, MAGEA12, TMEM50A, SFMBT1, RUNX1T1, MAP3K9, RPGRIP1L, YME1L1, LUC7L2, GDI2, NDUFB2-AS1, WAC, SEC63, TULP4, IRAK4, KIAA0319, CACNA1D, FOXA1, SNX24, LPGAT1, RAI2, RRAD, CLEC2D, ANKRD26,
PITPNA, KIAA0040, CFD, LRIG1, RGS7, ITIH5, KIN, MID1IP1, QRSL1, MXRA5, ADCY1, HCK, TPTE, NBEA, BLMH, ABI1, MAGEA1, KIF5C, SLC1A4, ZNF415, ADAMTS5, FZD5, FMNL1, XIAP, TTN,
MBD5, MAGEA3, LAMA2, OSR2, XAB2, ADAMTSL4, BST2, ZHX2, MAGEA8, WASL, CEP15, KRT19, TNFSF10, CCR7, SST, TMEM176B, TGM2, ZNF23, CMAS, MKRN1, HLA-DPA1, TCEAL4, NLRP2, HTATIP2, OSGIN2,
KLK2, FOSL2, FBLN1, MR1, ASTN2, TRIM38, CACNA2D2, VCAN, C2CD5, IRF1, HEATR6, ZBTB24, PGLS, PAPPA, LPCAT3, NOL4, HIC2, PEX16, GAPVD1, IL15RA, CPOX, IFT56, MEP1B, CCP110, TPK1,
VPS13B, DCLK1, TBC1D9, SEPTIN11, FAM13B, BCL3, CHSY1, MEG3, MICAL1, NEU2, STX4, FBLN2, OSBPL10, ISL1, SNAPC1, PFKFB3, SLC2A11, ACKR3, PKP3, IFI30, PCLO, ASCC3, DCLRE1C, SCRN3, ATXN1,
SSX1, TMEM127, SMC3, SMG1, YTHDC1, CFB, PHF21A, GOLGA2, GCC2, SYF2, ZNF480, SDHAP1, HIVEP2, FPGT, MAPK9, ACTR8, TCAF1, DBT, RUBCN, LILRP2, RNF19B, LAMP1, TMF1, CDKN1B, ZBTB10,
CCDC22, SERPINB9, TRMT5, CRYBG1, MTMR3, RNPEP, CNOT6, TCL1A, TMEM176A, PCBD1, LILRB2, SOAT1, ZNF248, LNPEP, HLA-DMA, VSIG10, MIR124-1HG, ARFGEF1, SLC22A5, NAAA, ECM2, GAB2, MAP9, TMEM268, RSF1,
IFT70A, KRT84, SKI, BAZ2B, SLC16A6, VGLL3, ARHGAP26, DCX, RBM47, RALA, CTAG2, DDX52, CHST1, WNT5A, TNFRSF1B, SLC15A3, PDZK1, PIM1, MFSD12, UCP2, QSER1, NEK4, RUNDC3A, IGF1, RPH3AL,
REV3L, SMCHD1, CNTN5, KCND2, GAA, CRISPLD2, MNT, SPATA7, EREG, LIMD2, PEG10, THSD4, UPF2, MYOF, CCL8, ARHGEF18, CHM, MINDY2, FAAH, PRKAR2B, SLFN12, SGCG, SULF1, ADAM17, JARID2,
OPA3, RAB8A, NR1H4, RBM23, ELOVL5, SCAF11, DNAJC6, L2HGDH, PGRMC1, ZNF14, ELF4, NFATC2IP, PPP1R17, SERTAD3, LRRC61

Decreased expression (375):
KCNA2, KRT9, CHI3L1, SCN4A, HOXC11, SIGLEC15, SLC22A11, PAFAH1B2, GPR135, PACC1, CALML3, PPP1R2C, GLYR1, MYCN, NTAN1, DHFR, FOXL1, EMILIN1, AQP2, CADM3-AS1, NUBP2, CD33, GBX1, HOPX, UNC93A,
TYRO3, KCNJ1, RING1, ITM2C, ACTN3, SNX29, ROBO3, GLRA2, SV2A, FNDC4, DSCAM, CAPN11, NECAB2, MAST4, PRRX2, SHBG, HYAL1, ACP6, DYRK4, GABRB2, MGAT5, ST3GAL4, CYTL1, KCNN1, DLX4,
OTOR, TIMM22, GRHPR, CRYGB, KLHL11, CD9, H1-2, B3GALT1, CHPF, GALR3, PCDHGC3, NDUFB6, SNRNP25, CA14, GAST, CNGA1, LORICRIN, ZNF385D, NTN1, H1-6, NPLOC4, CHAT, GABRR2, KLF15, SLC13A3,
KHSRP, MYH4, STAB2, TESPA1, CST6, MYCNOS, CAPN9, FHL3, IGSF1, SUCLG1, KRT76, SLC5A2, CMPK1, PNLIPRP1, IL1RAPL2, SLC66A1, CLCNKB, PMM2, GPR3, PRDM11, HOXC8, C11orf68, CHRNA2, UQCRQ, BARX1,
CLINT1, PCDH12, CRYBB1, APOC2, PMFBP1, CCHCR1, CHD1L, HOXC5, PKP1, DPF1, BUB1B, PRKCQ, EN1, PIEZO1, KRT10, TG, CYP4A11, KIR2DS4, DAPK2, ITGA10, HJURP, NDUFC1, COL9A3, ZIC1, COLGALT2,
GGTLC2, CFAP70, CRTC1, CETP, ACTR5, BRME1, ATRAID, MPZ, SLC14A2, MANF, CRLF1, TMEM147, AVP, HGFAC, XCR1, FBXW10B, TPD52L2, ADAM20, EPB41L4A, CNMD, MSRA, DEXI, PAM16, PDK1, C11orf16,
EMC6, SOD3, POU6F2, HSPA2, A1CF, APBA1, SLC6A12, EPHX3, LHX2, DNAH9, GORASP2, MIR9-1HG, SCNM1, NDUFB8, FSCN3, CTSV, PAH, KAT2A, LMO2, HPD, DCSTAMP, ELOB, ZC4H2, DCXR, PDE6A,
PRMT8, KCNAB3, SLC28A3, H2AC18, AQP6, RPL3L, NT5M, CATSPERG, DNASE1L2, DYNLT3, CCDC15, SPINK2, ACTL8, CRYGA, NOP2, DSG1, ANGPT4, PDE11A, ANKRD2, ATP2B3, BLM, BID, TET3, MEPE, NDUFA9,
HAUS5, ITGA2, TYRP1, PDIA2, CORO2B, CA5A, LYZL6, H1-0, UGT2B15, SOX21, TTC1, CCDC59, SGK2, EMP2, TNFRSF13B, REEP5, UPK2, FSCN1, PSMA7, PCCB, GFAP, FLAD1, CLDN18, SPP2, CCL16,
DPAGT1, CHST10, GPR52, BAALC, COQ6, BMP10, TZMP1, DCTN2, FNDC8, NDST4, MYL7, ART3, P2RX6, PFDN1, MTSS2, PLA2G10, ADAM30, RERGL, SLC35A3, SLC22A8, CA2, HOXB8, CABP2, MOS, PTOV1,
ABCC5, GYPC, GIPC1, FSD1, G6PC2, TRPV5, MRPL35, IRX4, MCHR1, PHAF1, BMP2, TP53TG1, BRD7P3, CRYBA1, PROZ, ACKR5, DAP, PRLH, USP29, H1-4, CACNA1E, FAU, GJA8, CHST4, PREB,
TSPAN2, EEF1AKMT3, PFKFB1, OPRL1, CPN2, SLC37A4, PCDHGA3, ART1, HYAL2, SEMA6C, KCNJ5, TEKT2, GJD2, BEST2, CDCA3, FGF5, FAM171A1, GRM2, CCNK, RGS19, NDUFAB1, TBCA, MRPL41, ANXA13, TMC7,
FCGRT, ECE2, HTR3A, SLC22A6, DSC1, ACSS3, YWHAH-AS1, TACO1, NLGN3, HOXA4, DNAH3, EMC7, MAPK11, NCAPD2, MPG, PKMYT1, PCYT1B, CIDEA, ARHGAP22, RITA1, CA9, COL9A1, FA2H, ANO10, MTNR1B,
SYCP2, TNFRSF17, P2RY4, HAPLN2, HLA-DOB, CD5L, ATP5MC1, COA1, CST3, TPSD1, ZC3H7B, NPEPL1, PLEKHG3, PDK2, RNF7, CCDC70, TMEM158, TNFRSF1A, BTNL2, BFSP1, RGS6, ATP4A, SCNN1B, NOP10, PRRX1,
UBA2, CWH43, AVPR1B, SLC13A1, CRYAA, CDKL1, IL18BP, MRPL46, FOXG1, ADAM11, MAP3K10, WDR45B, SH2B1, ROBO4, PPIB, CUBN, RSPH6A, F2RL1, HTRA1, NKX2-2, OBSL1, GJB3, EIF2D, WNT6, BZW2
